BRD-A08003242_RHODOMYRTOXIN B_PC3_6.0_h_10.0_um
Homo sapiens, Harmonizome dataset LINCS L1000 CMAP Signatures of Differentially Expressed Genes for Small Molecules

Set type: small molecule perturbation
Association: gene-small molecule associations by differential expression of gene following small molecule perturbation
Measurement: gene expression by L1000 assay

Increased expression (104):
NEDD9 EVL IGLV3-19 DUSP1 DDIT3 SERTAD2 IGLV2-23 KRCC1 CARS1 CXCL1 TGFBI SIK1 IL1B CXCL2 CDKN1A IGKV1-5 LGR5 TARS1 IGHM TNFAIP3 SLC19A2 CEBPG SLC7A1 1060P11.3 SHMT2
PSAT1 SNHG32 DNAJB9 ANKRD10 HERPUD1 CXCL3 LMO4 SOD2 XPOT DLX2 CHAC1 HBEGF CXCL5 CXCL13 PHGDH ICAM1 CHIC2 TIPARP NEDD4L TSC22D3 NPC1 TCL1A GEM XBP1 IGKC
IGLJ3 PCK2 SLC7A11 UPP1 HSPA13 BMP2 IGL VEGFA CD55 SLC3A2 ASNS KRT6B IL6 TNFRSF10B SH3BP4 STC2 MMP3 CXCL8 IL1A CTH TRIB3 PLS3 SQSTM1 IGKV4-1 BIRC3
IL11 ATF4 IL1RN NUPR1 AARS1 PMAIP1 CCL20 DDIT4 IGHD LARP6 LIF KLF4 EIF1 NFKBIA RELB PPP1R15A TNIP1 MAFF MTHFD2 ATF3 YARS1 ARHGEF2 IER3 IL13RA2 HMOX1
PTGS2 GARS1 ACBD3 PPARD

Decreased expression (32):
ADA, AMIGO2, CA12, CCL5, CCND1, CCNF, CDKN2C, CLDN10, CLEC11A, CPT1A, DLD, HOXA10, HOXA5, HOXB7, HTATIP2, KRT19, LGALS1, LTBP1, MEIS1, MUC16, MYOF, NETO2, PEG3, PLIN2, PON2,
PRKAR2B, RRM2, SCGB2A1, SRSF6, SYNCRIP, TUBA1A, VCAN
